Bisphenol A-100 mg/kg in Corn Oil-Rat-Spleen-0.25d
Rattus norvegicus, Enrichr library DrugMatrix

Set type: genes differentially expressed in rat or human cells and tissues after a compound
Resource: https://ntp.niehs.nih.gov/drugmatrix/

Up-regulated or higher (285):
Acp5, Acta2, Adgre5, Adora3, Ahcy, Aif1, Akap17a, Alas2, Amy2-ps2, Ankrd10, Ankrd13c, Anp32e, Anxa1, Arap1, Arhgap45, Arhgdib, Arhgef18, Arhgef3, Arl5c, Arl8b, Atp2b1, Atp5f1a, Atp5mc3, Atp6ap2, B3GNT1,
Bcap31, Bst1, Bzw2, C17h6orf62-ps1, C1h19orf12, C1h9orf40, C1qb, C1qbp, C1qc, Calm2, Casp1, Cblb, Ccl5, Ccl6, Ccnt2, Ccz1, Cd37, Cd40, Cd48, Cd5, Cd53, Cd63, Cd74, Cdc42, Cdk11bl1,
Cdv3l1, Cela1, Cert1, Cfl1, Chmp5, Chordc1, Cic, Clec4a3, Clk4, Clps, Clta, Cnot10, Cops2, Coro7, Cotl1, Cpa1, Cpb1, Cr1l, Csde1, Cstb, Ctbp1, Ctss, Cxcl11, Cxcl12, Cxxc5,
Dhx38, Diaph1, Dnase1l3, Dnpep, Dyrk2, Ece1, Eef1b2, Eef1g, Eif3h, Eif5b-ps1, ELA2, Eln, Etnk1, Ets1, Farsb, Fbln5, Fcmr, Fcna, Fgl2, Fmnl1, Fnbp4, Fsaf1, Fth1, Fundc1, Glul,
Gmfg, Gpsm3, Hadh, Hck, HIAT1, Hif1a, Hmgn3, Hnrnpa1, Hnrnpk, Hnrnpm, Hspa5, Hspa8, Ifngr1, Il16, Il18, Il2rg, Impact, Irf2bpl, Irf7, Jak3, Jchain, Kmt5a, Kmt5c, Krcc1, Lamp1,
Larp4b, Lcp1, Lcp2, Ldhal1, LOC100910973, LOC120101643, LOC641523, LOC685548, Lsm5, Lsp1, Ltbp4, Ly86, Lypla2, Macroh2a1, Maf, Marcks, Mdh2, Mfge8, Mgp, Mmp2, Mpnd, Mrfap1, Msl1, Msl2, Mtrf1l,
Mxd4, Myadm, Mycbp2, Myh9, Ncoa1, Nek9, Nfe2l2, Cbfb, Nlgn2, Nme2, Nop53, Npm1, Oas1k, Ostf1, Pan3, Pcbp1, Pdia3, Peli1, Pgam1, Pla2g1b, Plac8, Pnrc1, Pnrc2, Pon2, Ppp1cb,
Ppp1r18, Ppp2cb, Ppp3ca, Prex1, Prkd2, Prr13, Psma6, Psmb9, Psme1, Ptcd3, Ptpn11, Ptpn18, Ptpn6, Ptprc, Rab21, Rab24, Rab5if, Rack1, Rassf5, Rbbp6, Rbbp7, Rbis, Rbm39, Rere, Rhoa,
Rhog, Rilpl2, Rnaset2, Rpl10a, Rpl12, Rpl23, Rpl29, Rpl6, Rps10, Rps19, Rps20, Rps5, Rps8, Rpsa, Rraga, Rreb1, RT1-Da, RT1-DMb, Runx1, Samd9, Sdcbp, Selenow, Septin1, Serp1, Sf3b3,
Sh3bgrl3, Shisa5, Skap2, Slc40a1, Smap2, Snrpel1, Snx2, Snx5, Son, Sparc, Spcs3, Spop, Sptbn1, Srsf11, Stap1, Stk10, Stk38, Stt3b, Stx7, Sub1, Sypl1, Syvn1, Tagln2, Tcf4, Tcf7,
Tcp1, Tgoln2, Thada, Tmed9, Tmem204, Tmem50a, Tns1, Tor1aip1, Tpp1, Trappc13, Trim5, Tspan3, Ttyh3, Txnip, Tyrobp, Uba2, Ubl3, Uhrf2, Unc93b1, Uqcrh, Vdac2, Vegfa, Vim, Wdr1, Wipf1,
Ybx3, Ywhah, Zbtb7a, Zc3h15-ps3, Zcchc7, Zfand6, Zfc3h1, Zfp110, Zfp36l1, Zup1

Down-regulated or lower (315):
Chd4 Cavin2 Tln2 Or7a38e Foxm1 Lrba Slk Mrpl53 Cox5a Psmb7 Tmem223 Folr1 Mki67 Alad Gpha2 Fn3k Ptpn7 Prdx2 Gata1 Sdhb Gsta2 Nedd4 Khk Tfrc Kcnn4
Bach1 Ube2b Gss Usp2 Hk1 Dpf1 Arhgap8 Ppp4r3a Pola2 Cbx5 Efnb3 Brd2 Isca1 Pck2 Lamtor1 Ucp2 Tnfsf12 Nfkb1 Orm1 Tmcc2 Psmd3 Cpeb4 Map3k12 Rgr Emb
Ubl4a Chrna1 Gsr Mpst Shmt2 Ckap5 Rpl39 Dut Hpn Vipr1 Mbd3 Pkd2 Atp5po Minpp1 Tmem14c Polr2c Foxa3 Alox15 Nudt4 Cenpe Tbca Rai14 Septin5 Cyb5a Mmp14
Hipk1 Fam111a Rexo2 Atp5f1d Slc16a1 Pcsk7 Slc6a18 Isca2 Pts Ypel4 Polr2i Fam174a Lig1 Cd320 Furin Rps17 Asns Tnf Hfe Tmem176a Fabp4 Ca2 Kel Pld2 Dhrs1
Araf Haus4 Mtus1 Pecr Ypel3 Ppm1a Hal Map2k5 Prf1 Nrbp1 Fam89b Prph Top1 Atraid Capn15 Ncapd2 Ppp1ca Jun Dohh Rrp7a Thpol1 Leng9 Cxhxorf38 Slc7a7 Abcb6
Taldo1 Eif4a1 Stmp1 Ubqln4 Dapk1 Incenp Hemgn Rps15 Tpsb2 Rps7-ps20 Capn9 Stx1b Cdk1 Plcl2 Smox Ndufb11 Ciao2a Popdc2 Vamp4 Ceacam9 Ghdc HIST1H4B Ssna1 Bola3 Cyp1a1
Pgap6 Gypc Atp5mf Pip5k1c Clcn1 Trak2 Alpk3 Anapc11 Rhoc Clybl Adra1b Gatad2b Cdc45 Tln1 Vps51 RGD1561181 Pcna Gda Bsg Dpm2 Rrm1 Akap4 Psmb3 Psmc4 P2rx2
Psme2 Mgat1 Dhrs11 Pdcd6ip Crmp1 Neu2 Asic3 Fam117a Lgals3bp Serpina3m Fam120a Ppa1 Vcam1 Sdf2l1 Trnt1 Prg2 Galnt2 Stradb Maf1 Slc4a1 Urah Prdx4 Cndp1 Urod Atosb
Fermt3 Aldh16a1 Bnip3l Cdr2 Ndufb8 Faap24 Muc17 Dlgap5 Nup210 LOC120102456 S100a9 Vps25 Kmt2b Pcyt1a Kti12 Mrps5 Hmga2 Ddx24 Cdca8 Abhd8 Creg1 Txn1 Kgd4 Tmem41a Abi1
B3gnt7 Hmgb2 Setd1a Lage3 Racgap1 Mybl2 Rbm3 Dusp2 Hcfc1r1 Tubb4b Iqgap3 Slc25a21 Katnbl1 Chst10 Exoc3l4 Xpo7 Slpi Abcb10 ARD1 Pcmtd2 Tspan8 Asxl1 Ccng1 Sars1 Nxt1
Kifc1 Vamp2 S100a4 Mob2 Ibsp Bcas2 Abtb2 Ezh1 Emc6 Eif2s1 Tacr1 Ccna2 Kcna2 Serpini2 Ptpa Tuba1b Cyp2c22 Arf5 Cnppd1 Jkamp Akt2 Psmd11 Srd5a3 Rapsn C9h2orf69
Isyna1 Mag Hrk Gadd45a Gzma Hmox1 Spon2 Ppm1f Psmd13 Myo9a Pycr2 Tmem256 Deaf1 Pklr Sstr2 Trappc1 Guk1 Tp53 Anapc15 Atp1a3 Zranb3 Abtb1 Anapc2 Baat Smco4
Eif4e2 Prpsap2 Fcgrt Gldc Hrg Ppp1r9b Als2cl Glod5 Spc24 Psmc2 Smad5 Ncaph2 Papss1 Eef1e1 Dbndd2
